CP21R7_MIA PaCa-2
Homo sapiens, Harmonizome dataset Tahoe Therapeutics Tahoe 100M Perturbation Atlas

CP21R7 perturbation in MIA PaCa-2 cell line (Tahoe Therapeutics)

Set type: drug perturbation
Association: gene-drug perturbation associations by differential expression of gene following drug perturbation
Measurement: gene expression by RNA-seq

Increased expression (100):
MT2A, HSP90AA1, PSD3, VIM, CAPRIN2, ERRFI1, WWTR1, POTEF, NPM1, FMNL2, HSP90AB1, TMSB10, ENO1, GBE1, LDHA, LOC112694756, RPS4X, MT1E, HIVEP3, PKM, BIRC3, NFAT5, PLEKHA4, BCAR3, DNER,
STAT1, ARHGAP5, PDE10A, ANGPTL4, CXCL8, MACF1, DST, HSPA8, EEF2, SON, NPAS2, PTPN12, B2M, RPL26, IMMP2L, TP63, PLK2, RUNX1, EREG, SLC4A7, EGR1, CD44, ATP2B4, SLC20A1, CADM2,
SERPINA3, IFITM1, BNIP3L, ZSWIM6, NAP1L1, RPS19, VMP1, INTS6, KTN1, HNRNPA1, KMT2E, RPS3, TM4SF1, SQSTM1, RPS12, FTL, NEK10, RERE, GNGT1, RPL36, NCEH1, AKAP9, HSP90B1, RACK1, JUN,
HDAC9, F2R, CFLAR, RPS18, VEGFC, TPI1, KLF6, ZBTB38, SYNE2, MT1X, SRRM2, PRELID2, RPL17-C18orf32, DNAJC5, ASPH, UACA, SOX9, GOLGB1, ZFP36L1, EIF4G1, RASSF8, ZDHHC14, DEK, SPRY4, OSBPL8

Decreased expression (100):
GAPDH DLG1 TXNRD1 HSPA5 PABPC1 SRGAP1 WARS1 DDX60L COL5A2 PPP2R2A TNFRSF10B SEMA3C CFAP299 BRWD1 SEMA3A TMEM123 RPS8 ERBIN FAF1 FNDC3B ANKRD11 AHNAK LUC7L2 UBE3C FBXO11
ARID4B KPNB1 PRKRIP1 ASH1L RPL38 THOC2 IFIT2 RPL36A MARCHF7 RPL8 CEP95 RPL28 PUM2 TRIP12 KHDRBS1 ACACA NF1 RPS24 STXBP5 CMSS1 DIAPH3 RPS29 RPS21 ALDH7A1 MAP4K5
GART GLG1 RPLP2 IBTK SRPK2 EIF2S3 RPL35A RASA2 THRAP3 RPS16 RPL27A DENND5A ZMYND8 RAI1 ETNK1 UAP1 AHCTF1 ADAM10 ITFG1 WDR45B MAP4 RAB27B EPS15 SOD2 ISG15
FOXJ3 USP34 CCDC91 XPO1 XAF1 ZNF207 FUS PTPN1 SNX9 UBE2D3 UBE2K SMURF2 PTBP2 UBC GOLGA4 POM121 LARP1 SAMD4A SETD5 TP53 TNKS2 MTHFD1L NBEAL1 CLIC4 PIK3C3
